# olaparib_NCI-H596

Organism: Homo sapiens
Source: Harmonizome dataset Tahoe Therapeutics Tahoe 100M Perturbation Atlas
Set type: drug perturbation
Association: gene-drug perturbation associations by differential expression of gene following drug perturbation
Measurement: gene expression by RNA-seq

olaparib perturbation in NCI-H596 cell line (Tahoe Therapeutics)

Increased expression (85):
- GBE1 (1,4-alpha-glucan branching enzyme 1)
- HELZ (helicase with zinc finger)
- IGF1R (insulin like growth factor 1 receptor)
- MYO1E (myosin IE)
- PDE4D (phosphodiesterase 4D)
- KANSL1 (KAT8 regulatory NSL complex subunit 1)
- CAMK2D (calcium/calmodulin dependent protein kinase II delta)
- EPB41L2 (erythrocyte membrane protein band 4.1 like 2)
- DSCAM (DS cell adhesion molecule)
- NBEA (neurobeachin)
- ZCCHC7 (zinc finger CCHC-type containing 7)
- AKAP12 (A-kinase anchoring protein 12)
- EFNA5 (ephrin A5)
- ANKRD11 (ankyrin repeat domain 11)
- SEC31A (SEC31 homolog A, COPII component)
- TENT2 (terminal nucleotidyltransferase 2)
- SND1 (staphylococcal nuclease and tudor domain containing 1)
- JMJD1C (jumonji domain containing 1C)
- SBF2 (SET binding factor 2)
- FOXJ3 (forkhead box J3)
- EZR (ezrin)
- CNOT4 (CCR4-NOT transcription complex subunit 4)
- PRELID2 (PRELI domain containing 2)
- DLG1 (discs large MAGUK scaffold protein 1)
- SPAG9 (sperm associated antigen 9)
- NRG1 (neuregulin 1)
- ARHGEF12 (Rho guanine nucleotide exchange factor 12)
- SETD2 (SET domain containing 2, histone lysine methyltransferase)
- WSB1 (WD repeat and SOCS box containing 1)
- NFAT5 (nuclear factor of activated T cells 5)
- GNAS (GNAS complex locus)
- SLTM (SAFB like transcription modulator)
- EPS8 (EGFR pathway substrate 8, signaling adaptor)
- UBR5 (ubiquitin protein ligase E3 component n-recognin 5)
- MSI2 (musashi RNA binding protein 2)
- LAMA4 (laminin subunit alpha 4)
- SCAF11 (SR-related CTD associated factor 11)
- PRKCA (protein kinase C alpha)
- NAMPT (nicotinamide phosphoribosyltransferase)
- MYCBP2 (MYC binding protein 2)
- OSBPL9 (oxysterol binding protein like 9)
- PARD3 (par-3 family cell polarity regulator)
- MBNL2 (muscleblind like splicing regulator 2)
- CNKSR3 (CNKSR family member 3)
- GNPDA1 (glucosamine-6-phosphate deaminase 1)
- EGFR (epidermal growth factor receptor)
- BIRC6 (baculoviral IAP repeat containing 6)
- TRIO (trio Rho guanine nucleotide exchange factor)
- LPP (LIM domain containing preferred translocation partner in lipoma)
- RAB10 (RAB10, member RAS oncogene family)
- GPC6 (glypican 6)
- NFIA (nuclear factor I A)
- NAP1L1 (nucleosome assembly protein 1 like 1)
- CD55 (CD55 molecule (Cromer blood group))
- SETD5 (SET domain containing 5)
- LUC7L3 (LUC7 like 3 pre-mRNA splicing factor)
- ZNF292 (zinc finger protein 292)
- PKM (pyruvate kinase M1/2)
- PITPNC1 (phosphatidylinositol transfer protein cytoplasmic 1)
- DCBLD2 (discoidin, CUB and LCCL domain containing 2)
- KMT2C (lysine methyltransferase 2C)
- PSD3 (pleckstrin and Sec7 domain containing 3)
- ERC1 (ELKS/RAB6-interacting/CAST family member 1)
- PTK2 (protein tyrosine kinase 2)
- ELL2 (elongation factor for RNA polymerase II 2)
- DOCK5 (dedicator of cytokinesis 5)
- NF1 (neurofibromin 1)
- USP34 (ubiquitin specific peptidase 34)
- CHD1 (chromodomain helicase DNA binding protein 1)
- PIK3C2A (phosphatidylinositol-4-phosphate 3-kinase catalytic subunit type 2 alpha)
- PRKG1 (protein kinase cGMP-dependent 1)
- ASPH (aspartate beta-hydroxylase)
- TXNRD1 (thioredoxin reductase 1)
- ASH1L (ASH1 like histone lysine methyltransferase)
- NALF1 (NALCN channel auxiliary factor 1)
- FAM13A (family with sequence similarity 13 member A)
- AKAP13 (A-kinase anchoring protein 13)
- RAB1A (RAB1A, member RAS oncogene family)
- CARD16 (caspase recruitment domain family member 16)
- EXT1 (exostosin glycosyltransferase 1)
- ERC2 (ELKS/RAB6-interacting/CAST family member 2)
- RERE (arginine-glutamic acid dipeptide repeats)
- PLCB1 (phospholipase C beta 1)
- PLOD2 (procollagen-lysine,2-oxoglutarate 5-dioxygenase 2)
- WNK1 (WNK lysine deficient protein kinase 1)

Decreased expression (100):
IGF2, GAPDH, NKD1, PABPC1, PHLDA1, HSP90AA1, INTS6, HMGA1, ROBO2, HDLBP, EGR1, NAV2, ENO1, RBPJ, HSP90AB1, RPL12, TTC3, RPS24, RABGAP1L, SYT1, RPS12, TMSB10, HSPA5, TBC1D22A, GPHN,
FN1, ERO1A, HMGA2, RPL31, GLG1, GPRC5A, SPTBN1, PRRC2C, ZNF638, PDE10A, PTPRM, RPL19, EEF2, MMAB, FTL, TENM3, SRRM2, MAML2, MBD5, SEMA3A, VIM, LRBA, GNB1, HSP90B1, RPLP1,
RPS8, RAD51B, AKAP9, NDRG1, KTN1, CMIP, RPL37, IMMP2L, ADAR, ANKRD12, HNRNPH1, TPM4, ERRFI1, TPT1, RPL13A, LDHA, PDLIM5, ACTG1, ZBTB20, SQSTM1, SMYD3, AGAP1, B2M, IGF2BP2, FNDC3B,
ARID4B, ARIH1, RPS16, APP, RNF213, ANXA2, NEDD4L, PTMA, SLC38A2, GMDS, DST, HNRNPC, ITGB1, P4HA1, CSNK1A1, CDC42BPA, CHST11, VCL, POLR2A, DENND1A, GOLGA4, EXOC6B, RPS6, AHNAK, PGK1
